MGS101 Murine quad dysf v ctl PMID 15811552
Mus musculus, Enrichr library SysMyo Muscle Gene Sets

Study: PMID:15811552
Set type: genes differentially expressed in disease samples or models against controls
Resource: http://sys-myo.rhcloud.com/

Up-regulated or higher (117):
Aass Acsl5 Alad Alox5ap Ankrd1 Apobec2 Atf3 Basp1 Bcat2 Btg2 C3ar1 Casp1 Cbr2 Ccl12 Ccl2 Ccl7 Ccl9 Ccn1 Cd14 Cd68 CIDEADNAJB1 Clpx Cmtm6 Cpa3 Cptp
Ctnnbl1 Ctss Dcxr Dusp1 Egr1 Egr2 Eif6 Elovl3 Eno1 Eno1b Errfi1 Fcer1g Fcgr3 Fgl2 FHL3CRLF2 Fos Gem Gmfb Guk1 H2-Aa H2-DMa H2-Eb1 Hddc3 Hmox1 Hsp90aa1
Hspa1a Hspe1 Hyal1 Ier2 Ier5 Ifi30 Il6 Junb Jund Klf2 Klf4 Letmd1 Litaf Lpl Lrrk2 Lyz1 Midn Mrc1 Ms4a6c Ms4a6d Mt2 Mustn1 Myl4 Myog Ncf2
Nedd4l Nin Myc Npl Nr4a1 Opn1mw Plaur Plek Rbp7 Postn Prkar2b Cap1 Rai14 Rgs2 Rhpn2 Zfp36 Rpl29 Rrad S100a4 S100a8 S100b Scoc Serpina1b Serpinb1a Serpinb1b
Spp1 Sh3bp2 Sik1 Slc27a2 Sln Socs3 Srsf2 Stat3 Supt16 Timp1 Tnfaip6 Tpmt Ttc28 Tubb6 Ucp1 Ugdh Vcp
